Gene set: TOP1MT
Species: Homo sapiens
Database: Harmonizome dataset LINCS L1000 CMAP CRISPR Knockout Consensus Signatures
Description: topoisomerase (DNA) I, mitochondrial. This gene encodes a mitochondrial DNA topoisomerase that plays a role in the modification of DNA topology. The encoded protein is a type IB topoisomerase and catalyzes the transient breaking and rejoining of DNA to relieve tension and DNA supercoiling generated in the mitochondrial genome during replication and transcription. Alternatively spliced transcript variants encoding multiple isoforms have been observed for this gene. [provided by RefSeq, May 2012] (NCBI Entrez Gene Database, 116447)
Link: https://ncbi.nlm.nih.gov/gene/116447
Set type: gene perturbation
Association: gene-gene associations by differential expression of gene A following perturbation of gene B
Measurement: gene expression by L1000 assay

Increased expression (250):
IFI27, E2F2, PCP4, MGP, TSPYL5, AKAP12, ARHGAP29, DES, SRPX, RGS5, PRUNE2, GNG11, GNAS, EMX2, ARMCX1, IFI6, ADAMTS1, FHL1, APOD, DKK1, BEX1, TYRP1, CEP15, IFIT1, MAL,
EEF1A2, TFF3, PRAME, CXCL12, BCHE, SPINK1, MYH11, TFPI2, NRCAM, ADIRF, TGFBR3, FABP4, GRIA2, PLA1A, PLN, ISG15, RGS4, ABCB1, EPS8, PTPRM, BEX3, SPRY4, ACTG2, DYNLL1, PAPSS2,
SMAD3, LMO2, MX2, RELB, EFR3A, RNPS1, SST, PDZRN3, SPRY2, HSPB8, DHRS2, SNAP25, TAC1, OGN, GOLGA8A, TESC, PLCB1, SMTN, CXCL14, RAB11FIP2, CHRDL1, DCLK1, MEN1, HSPA1A, SAMD4A,
PTN, NCAM1, SYT1, PPP1R13B, ADGRL2, MGLL, RPS4Y1, ACKR1, HERC6, QPCT, RELN, IGFBP2, RAI2, IFI44L, LAMP5, EHD3, ATP2B1, MAB21L1, RPS27L, UCP2, SPRED2, FLNC, CXCL5, SPOCK1, LAMC1,
CD1E, MX1, ITIH5, SYNM, UCHL1, GSTM3, LGALS1, RET, AKR7A2, SOBP, ALDH1A3, GPNMB, GOLGA8H, CRABP2, PKIA, FXYD6, NR2F2, SELE, TCEAL9, SLC4A4, GYPC, NAV3, REV3L, CDH5, CHRNA3,
MAGEA11, LAT2, MYBPC1, EDNRB, C2CD5, FSTL1, MID1, PTGER4, EMP2, ARHGEF40, IGFBP5, CNN1, RAMP1, FGFR1, NFASC, AZGP1, PLPP1, FILIP1L, ALDH1A2, SPON2, CADM1, PLAT, L1CAM, PDGFRL, LPAR1,
ITGA7, PCSK1N, ASCL1, LOC283683, OLFM1, SP110, PUDP, HERC5, SFRP1, KCNJ16, SMURF2, IL13RA2, FLRT3, ADGRG6, PCOLCE2, EPHA4, A2M, WWTR1, LPP, SGK1, ATP1A2, STK10, NTRK2, MEOX2, BTF3P11,
SLIT1, TRIM9, TPPP3, C7, TENM1, SNCA, WIF1, ETV5, TSPAN7, C3, MEIS2, SLCO4C1, CD302, DDAH1, RHOBTB1, APOLD1, MCAM, COL21A1, PRR7, GATM, COL15A1, NPAS2, MAGED1, DCHS1, CX3CR1,
VGF, TUBA1A, NFKBIE, ROBO1, NUP85, NLGN1, PDCD5, PAM, C14orf132, AOX1, GYG1, ATP5F1E, SLIT2, CCL2, ISL1, ZEB2, CAPRIN2, ASRGL1, THBS4, SSPN, CPE, NDRG4, ARMCX2, DERA, IL33,
AKT3, TLE1, MATN2, DPT, DGKZ, PFN2, UQCRQ, AQP1, IFIT5, CAMK2B, GULP1, DMTF1, DZIP1, RPS17, PWP1, MITF, IFI44, CALB1, MYO1C, LSM5, ADGRF5, ADGRL4, SORBS1, ADRB2, SPIB

Decreased expression (250):
SIRT3, PCNA, SLPI, CA2, S100A9, CASP10, CEACAM6, GLUL, SLC2A3, CHP1, TPM4, CDA, SRD5A1, COL11A1, ABHD4, MZB1, S100P, SLC16A1, KRT17, CHI3L1, GPRC5A, SIK1, TPST2, CHST15, CXCL13,
BPGM, C5AR1, TMEM45A, SAMSN1, JCHAIN, POU2AF1, SLC39A14, UAP1, H2AC6, MMP12, CD14, PCSK6, DAPK1, S100A8, BLNK, NLRP2, IFITM1, COL10A1, NCF2, PGGHG, MYB, ST6GAL1, MMP9, YME1L1, VAMP8,
MUC5B, PLBD1, STXBP2, HK2, PAPSS1, AQP9, MNDA, TGFB1, HSD11B1, EPS8L2, MCM6, CTSZ, DLX2, S100A12, CLC, TYMS, SLC1A1, SEMA4D, OPN3, DNAJB9, PI3, CRELD2, PLAUR, FTH1, PTGES,
KRT18, DENND1B, LTF, NAMPT, DSP, ADI1, FCGR2A, PKP2, STEAP3, MOCOS, NHERF1, IGSF6, CDS2, ELL2, H1-2, COL5A1, SLAMF7, PTBP3, CD55, TMC5, TPD52, EIF5A, LCN2, F3, GABRP,
NVL, SOD2, LEPROTL1, PTP4A1, ALOX5, PIM1, TNFSF10, ITGAM, CLEC7A, CYTIP, FTO, LITAF, CCNB1, FCER1G, RGCC, FPR1, PERP, BLVRB, BSG, FZD5, LRRC15, MICAL2, LOX, AIM2, PIP5K1B,
PDIA3, KRT16, ADM, PCYOX1, IPO7, DSE, EIF4G1, ERCC4, SLC1A3, SLC27A2, RIOK3, ABCG2, TLK1, ARPP19, CCL8, KYNU, DUSP1, CREB3L2, CP, TRAM1, FBXW2, CSF2RB, CTNS, IL2RB, IL1RN,
TMPRSS4, MAFB, CYBRD1, COBL, GDI2, MCOLN1, CKS2, GOLM1, FOXO1, CLMN, C11orf58, NUP50, TICAM1, TMEM41B, RTN3, SLC7A7, FCER1A, NELL2, IFI30, KCNN4, IL27RA, PSTPIP2, RETREG1, SLC2A1, BID,
IL10RB, EFHD1, SERPINB9, YWHAE, TNFSF13B, APOBEC3G, CD86, HBD, DEAF1, CNIH4, NUCKS1, BTG2, UBE2J1, MARCHF8, GPR37, BCR, CNN2, C1QA, PPP2R5E, AQP3, HSD11B2, ITGBL1, CLIC3, STARD5, MARCHF2,
DHCR24, AKIP1, CAPRIN1, CEACAM8, CCDC6, SLC12A8, BPI, ADORA2B, S100A7, TNFRSF17, C1QB, CLEC4A, RIC8A, HDHD3, KIF1B, PER2, AVPI1, NCF4, METTL8, CTSV, RHOH, GLIPR1, CRNKL1, IL2RG, TMEM230,
CDKN1C, KIFAP3, SERPINE2, SLC26A2, AEBP1, SYBU, CRISP3, SLC7A5, APOBEC3A, PRTN3, CES1, TALDO1, SPINT2, GOLIM4, NAT1, EXPH5, RESF1, RAB8A, MDFIC, TIAM1, FASTKD1, SAP30, ARHGEF18, NCOA2, SLC25A46
